Organism: Rattus norvegicus
Source: Enrichr library DrugMatrix
Set type: genes differentially expressed in rat or human cells and tissues after a compound
Resource: https://ntp.niehs.nih.gov/drugmatrix/

Up-regulated or higher (325):
Abcb6, Acaa2, Acadm, Acly, Acsm2, Acta2, Actl6a, Adh1c, Adi1, Agxt2, Ahcy, Alad, Ammecr1l, Anpep, Anxa1, Arf4, Aspa, Atp5mc1, Atp5mc2, Atp5mf, Atp5po, Atp6v1f, Bcap31, Bdh2, Bex3,
Bola1, Bola3, Bri3, Bsg, C1qbp, C5h1orf210, C7h8orf82, Ca2, Ca3, Calm3, Calml4, Ccdc12, Cd63, Cdc50a, Cdh1, Cdk1, Cela1, Cfl1, Ciao2a, Cib1, Cldn3, Cltc, Cltrn, Cmbl, Cmpk1,
Cnn3, Cog2, Col4a5, Comt, Cops4, Cops9, Cox14, Cox5a, Cox7b, Cpeb4, Crem, Cstb, Cth, Ctsl, Cubn, Cwc27, Cxcl16, Cyb5a, Cycs, Dab2ip, Dcxr, Ddc, Decr1, Defb1, Dennd5a,
Dhtkd1, Dio1, Dlg1, Dnaja2, Dnpep, Dpp7, Dpyd, Dram2, Dstn, Dusp11, Ehhadh, Eif2s1, Eif4a1, Eif5, Emc3, Enpep, Epb41l5, Ephx2, Etnk1, Fads1, Fat1, Fbp1, Fbxo9, Fbxw11, Fbxw5,
Fem1b, Fgf9, Fhl1, Fkbp5, Fmo1, Fn3k, Folr1, Fth1, Fuca1, Gadd45a, Gamt, Gatm, Gchfr, Gdi2, Glb1, Gldc, Glod5, Glul, Glyatl2, Gnpnat1, Gpx3, Grhpr, Grpel1, Gsta2, Gsta3,
Gstt3, Haao, Hacl1, Hadh, Hadhb, Hao2, Herpud1, Hexa, Higd2a, Hopx, Hprt1, Hspbap1, Htra1, Iah1, Idh3g, Ifngr1, Igfbp2, Igfbp3, Immt, Inmt, Ipo7, Kdelr2, Kgd4, Khk, Klc4,
Klk1b3, Kti12, Lage3, Lama1, Laptm4b, LOC103690178, LOC120101643, LOC302085, LOC690109, Luc7l2, Lyplal1, Maf1, Map3k12, Mat2b, Mcee, Mcrip2, Med11, Mfn1, Mgat4b, Mgp, Mgst1, Mif, Mmp11, Mpc1, Mpst,
Mrpl16, Mrpl32, Mrpl43, Mrpl53, Mrps23, Mrps25, Msrb1, Mtmr11, Mtmr6, Myh9, Nat8f3, Ncbp1, Ndel1, Ndufs7, Nherf1, Nipsnap1, Nit2, Nlgn2, Nme1, Npm1, Nr1h4, Pan3, Papss1, Park7, Pbld1,
Pcca, Pef1, Per1, Pgam1, Phpt1, Pip4k2c, Plac8, Plekha1, Plpbp, Pnpla2, Pnrc2, Popdc2, Ppp1ca, Ppp1cb, Ppp1cc, Ppp2ca, Ppp3r1, Prdx1, Prkra, Prodh1, Prodh2, Psat1, Psmb7, Psmd3, Psme1,
Psph, Ptcd3, Rapgef5, Rarres2, Rbis, Rbp1, Rbpms, Rdh16, Rdh5, Ren, Resf1, Retreg1, RGD1561181, RGD1564906, RGD1565157, Rhoc, Rida, Rims2, Rin2, Rmdn3, Rnf139, Rnf19a, Rnf5, Rpl10, Rpl39,
Rps11, Rps15, Rps17, Sar1b, Sat2, Sc5d, Scnm1, Scoc, Sdhb, Sdhd, Sec11a, Selenof, Selenop, Sephs1, Septin2, Sertad1, Sft2d1, Shmt2, Skic8, Slc25a45, Slc37a4, Slc3a1, Slc6a8, Slc7a12, Slco1a1,
Smad4, Snrpel1, Snx2, Snx3, Snx5, Spag9, Srsf11, Ssr2, Stradb, Sub1, Sult1c2a, Taf11, Tagln2, Tarbp2, Tbce, Tff3, Tfrc, Tgm2, Tgoln2, Timm13, Timm23, Tmem14c, Tmem205, Tmem223, Tmem252,
Tmem39b, Tmem51, Tnfrsf12a, Tns1, Tpt1, Trak1, Tsku, Tst, Tubb4b, Uap1l1, Ube2b, Ugdh, UGT1A6, Uqcrc2, Usp2, Vegfa, Vmp1, Vps25, Vps29, Vps4a, Vps51, Wbp2, Wdr12, Ywhah, Zfp354a

Down-regulated or lower (275):
Pfdn5, Lad1, Rab11fip5, Xpo7, Clcnka, Arl2bp, Pdk2, Cox7a2l, Fam20c, Cryab, S100a16, Nptxr, Apoo, C13h1orf115, Txnip, Epcam, Ybx1, Cotl1, Rpl23, Snn, Rps6, Actr10, Zfp36l1, Etfb, Ppp1r1b,
Pcsk6, Anp32a, Coa5, Fxyd2, Prph, P4hb, Lrpap1, Plau, Rps8, Ndufa5, G6pc1, Capg, Sptbn1, Ccng1, Sypl1, Ldhd, Dao, Anxa5, Rps20, Eln, Plbd2, Slc25a30, Sft2d2, Kmt2b, Akr7a3,
Rbm22, H1f0, Tmem183a, Rpl6, Gstp1, Ldhal1, Tardbp, Ndufb8, Kank1, Psma4, Hspa5, Ndufb10, Guk1, Ddx27, Anapc5, Nit1, Tubb5, Hmga2, Wfdc2, Pcolce, Umod, Psmc2, Psmg1, RT1-Da, Pyroxd2,
Sumo3, Amfr, Eef1b2, Depp1, Nfib, Rps19, Rpl35a, Mrps12, Dpp4, Son, Cd74, Osgin1, Tspan3, Dst, Hsbp1, Elovl1, Kcna2, Pdia3, Sparc, Hnrnpa1, Rps10, Bach1, Pgap6, Ptger3, Lmbrd1,
Sod1, Pecr, Cx3cl1, Ip6k1, Uqcrh, Akap17a, Mrpl27, Tcp1, Micos10, Txn1, Cyb561, Hmgn1, Ghdc, Ldhb, Maf, Ptpn11, Tmed10, Cxcl12, Slc19a1, Copz1, Gbe1, Tsc22d1, Sf3b2, Perp, Espn,
Ctsh, Serp1, Cyp4a8, Igfbp5, Itm2c, Mmp2, Nomo1, Tle2, Isg20l1, Apcs, Eif4g2, Egf, Psmd2, St3gal6, Klhdc8a, Pts, Atp6v0b, Fst, Tmbim6, Clp1, Slc6a12, Cul3, Mrfap1, Sdcbp, Nr2f2,
Inhbe, Rpl12, Larp4b, Grn, Bend5, Nop53, Bckdk, Crym, Cyp2e1, Mgat3, Rnf10, Echs1, Adora3, Hrg, Acadvl, Spop, Ints14, G0s2, Pxmp4, Pacsin2, Rnpep, Rack1, Ndufb7, Pabir1, Col4a1,
Zfp330, Pck1, Hnrnpf, Ube2z, C13h1orf116, Rab29, Pnp, Pttg1ip, Skap2, Supt16h, Lypla2, Agrn, Smad5, Ibsp, Mfn2, Msl2, Oxa1l, Smpd1, Atp1b1, Ldha, Mpnd, Wdr13, Rheb, Acadl, Dhrs11,
Camk2n1, Med1, Fahd2a, Gjb1, Pmvk, Tacr1, Psma5, Ccdc47, Psma6, Cdc42, Capn15, Prdx2, Gclm, Selenbp1, Wsb2, Atp5f1a, Slc22a2, Cp, Clpx, Akr1a1, Gnb1, Sod2, Rap1gap, Cbx6, Pah,
Nudt4, Cisd1, Jup, Aadat, Banf1, Atp6ap2, Akr1b1, Adss2, Pitpnb, Spp1, Tnni3, Slc31a2, Sostdc1, Lamb1, Scn4a, Rpl32, Gars1, Cpd, Rhot1, Kansl2, Ppp3ca, Vdac3, Sptlc1, Hk1, Ndufv2,
Dhrs1, Nid2, Pgk1, Rpl10a, Spp2, Ankrd13c, Zfp36l2, Pllp, Isyna1, Tmpo, Eef1g, Galm, Slc25a10, Alas2, Retsat, Mtch2, Prlr, Pccb, Upb1, Rtl8a, Dcn, Vdac2, Septin4, Ctdsp1, Ppp1r1a

Set: Cephalexin-2500 mg/kg in CMC-Rat-Kidney-3d
